Penfluridol_SNU-423
Homo sapiens, Harmonizome dataset Tahoe Therapeutics Tahoe 100M Perturbation Atlas

Penfluridol perturbation in SNU-423 cell line (Tahoe Therapeutics)

Set type: drug perturbation
Association: gene-drug perturbation associations by differential expression of gene following drug perturbation
Measurement: gene expression by RNA-seq

Increased expression (100):
- SOD2 (superoxide dismutase 2)
- NAMPT (nicotinamide phosphoribosyltransferase)
- MYH9 (myosin heavy chain 9)
- FNDC3B (fibronectin type III domain containing 3B)
- DCBLD2 (discoidin, CUB and LCCL domain containing 2)
- NAV2 (neuron navigator 2)
- HIF1A (hypoxia inducible factor 1 subunit alpha)
- ELL2 (elongation factor for RNA polymerase II 2)
- RTN4 (reticulon 4)
- TNIP1 (TNFAIP3 interacting protein 1)
- STAT1 (signal transducer and activator of transcription 1)
- MKI67 (marker of proliferation Ki-67)
- MSN (moesin)
- ITGB1 (integrin subunit beta 1)
- CTNNB1 (catenin beta 1)
- IGFN1 (immunoglobulin like and fibronectin type III domain containing 1)
- PABPC1 (poly(A) binding protein cytoplasmic 1)
- TXNRD1 (thioredoxin reductase 1)
- TOP2A (DNA topoisomerase II alpha)
- CENPF (centromere protein F)
- ARRDC3 (arrestin domain containing 3)
- PHLDB2 (pleckstrin homology like domain family B member 2)
- HSP90AB1 (heat shock protein 90 alpha family class B member 1)
- ZNF292 (zinc finger protein 292)
- EXT1 (exostosin glycosyltransferase 1)
- ANLN (anillin, actin binding protein)
- UGCG (UDP-glucose ceramide glucosyltransferase)
- PARP14 (poly(ADP-ribose) polymerase family member 14)
- CKAP5 (cytoskeleton associated protein 5)
- CCNL1 (cyclin L1)
- UBA6 (ubiquitin like modifier activating enzyme 6)
- TENT5A (terminal nucleotidyltransferase 5A)
- EEF1A1 (eukaryotic translation elongation factor 1 alpha 1)
- SPAG9 (sperm associated antigen 9)
- IFIT3 (interferon induced protein with tetratricopeptide repeats 3)
- AFDN (afadin, adherens junction formation factor)
- SCD (stearoyl-CoA desaturase)
- SPTBN1 (spectrin beta, non-erythrocytic 1)
- USP9X (ubiquitin specific peptidase 9 X-linked)
- RB1CC1 (RB1 inducible coiled-coil 1)
- EZR (ezrin)
- KIF4A (kinesin family member 4A)
- SMAD3 (SMAD family member 3)
- ADAM17 (ADAM metallopeptidase domain 17)
- KLF7 (KLF transcription factor 7)
- JMJD1C (jumonji domain containing 1C)
- RNF145 (ring finger protein 145)
- IFIT2 (interferon induced protein with tetratricopeptide repeats 2)
- OGA (O-GlcNAcase)
- FRMD4A (FERM domain containing 4A)
- HNRNPA1 (heterogeneous nuclear ribonucleoprotein A1)
- HNRNPA2B1 (heterogeneous nuclear ribonucleoprotein A2/B1)
- PTMA (prothymosin alpha)
- MXI1 (MAX interactor 1, dimerization protein)
- SBF2 (SET binding factor 2)
- B4GALT5 (beta-1,4-galactosyltransferase 5)
- MX1 (MX dynamin like GTPase 1)
- FHIP1A (FHF complex subunit HOOK interacting protein 1A)
- FBXL5 (F-box and leucine rich repeat protein 5)
- ZFAND3 (zinc finger AN1-type containing 3)
- ASPM (assembly factor for spindle microtubules)
- PRKCSH (PRKCSH beta subunit of glucosidase II)
- PLPP6 (phospholipid phosphatase 6)
- UBE2E1 (ubiquitin conjugating enzyme E2 E1)
- QKI (QKI, KH domain containing RNA binding)
- XPO1 (exportin 1)
- BIRC2 (baculoviral IAP repeat containing 2)
- IL1RAPL1 (interleukin 1 receptor accessory protein like 1)
- B2M (beta-2-microglobulin)
- SYAP1 (synapse associated protein 1)
- DUSP5 (dual specificity phosphatase 5)
- HNRNPU (heterogeneous nuclear ribonucleoprotein U)
- PTPRJ (protein tyrosine phosphatase receptor type J)
- PCBP2 (poly(rC) binding protein 2)
- KIF11 (kinesin family member 11)
- ARF4 (ARF GTPase 4)
- PTBP2 (polypyrimidine tract binding protein 2)
- ARHGEF12 (Rho guanine nucleotide exchange factor 12)
- GSK3B (glycogen synthase kinase 3 beta)
- MATR3 (matrin 3)
- NEK7 (NIMA related kinase 7)
- GNAI3 (G protein subunit alpha i3)
- TPX2 (TPX2 microtubule nucleation factor)
- TGFB2 (transforming growth factor beta 2)
- ATP2B1 (ATPase plasma membrane Ca2+ transporting 1)
- LMO7 (LIM domain 7)
- CEP250 (centrosomal protein 250)
- PDE10A (phosphodiesterase 10A)
- ECPAS (Ecm29 proteasome adaptor and scaffold)
- YBX3 (Y-box binding protein 3)
- KLF6 (KLF transcription factor 6)
- NUP153 (nucleoporin 153)
- FLNA (filamin A)
- ANXA5 (annexin A5)
- UBE2D3 (ubiquitin conjugating enzyme E2 D3)
- ZNFX1 (zinc finger NFX1-type containing 1)
- RBM39 (RNA binding motif protein 39)
- MYOF (myoferlin)
- WWC1 (WW and C2 domain containing 1)
- DENND5A (DENN domain containing 5A)

Decreased expression (100):
- VIM (vimentin)
- IQCJ-SCHIP1 (IQCJ-SCHIP1 readthrough)
- HMGA2 (high mobility group AT-hook 2)
- KCNMA1 (potassium calcium-activated channel subfamily M alpha 1)
- GLIS3 (GLIS family zinc finger 3)
- IGFBP3 (insulin like growth factor binding protein 3)
- CDH13 (cadherin 13)
- HSP90B1 (heat shock protein 90 beta family member 1)
- AGAP1 (ArfGAP with GTPase domain, ankyrin repeat and PH domain 1)
- HSPA5 (heat shock protein family A (Hsp70) member 5)
- MAGI2 (membrane associated guanylate kinase, WW and PDZ domain containing 2)
- GAPDH (glyceraldehyde-3-phosphate dehydrogenase)
- GBE1 (1,4-alpha-glucan branching enzyme 1)
- TANC2 (tetratricopeptide repeat, ankyrin repeat and coiled-coil containing 2)
- MARCKS (myristoylated alanine rich protein kinase C substrate)
- AKAP12 (A-kinase anchoring protein 12)
- INTS6 (integrator complex subunit 6)
- GRIN2A (glutamate ionotropic receptor NMDA type subunit 2A)
- AFF3 (ALF transcription elongation factor 3)
- PAPPA (pappalysin 1)
- HLA-B (major histocompatibility complex, class I, B)
- IMMP2L (inner mitochondrial membrane peptidase subunit 2)
- COL5A1 (collagen type V alpha 1 chain)
- TPT1 (tumor protein, translationally-controlled 1)
- TMSB10 (thymosin beta 10)
- ZSWIM6 (zinc finger SWIM-type containing 6)
- HERC4 (HECT and RLD domain containing E3 ubiquitin protein ligase 4)
- RBMS3 (RNA binding motif single stranded interacting protein 3)
- AHNAK (AHNAK nucleoprotein)
- FTL (ferritin light chain)
- HDAC9 (histone deacetylase 9)
- EFNA5 (ephrin A5)
- LDHA (lactate dehydrogenase A)
- LOX (lysyl oxidase)
- GNB1 (G protein subunit beta 1)
- HLA-A (major histocompatibility complex, class I, A)
- EGFR (epidermal growth factor receptor)
- RAI14 (retinoic acid induced 14)
- VCAN (versican)
- PHF3 (PHD finger protein 3)
- P4HB (prolyl 4-hydroxylase subunit beta)
- DIAPH2 (diaphanous related formin 2)
- RND3 (Rho family GTPase 3)
- CANX (calnexin)
- FTH1 (ferritin heavy chain 1)
- FNIP1 (folliculin interacting protein 1)
- NABP1 (nucleic acid binding protein 1)
- NDRG1 (N-myc downstream regulated 1)
- ZBTB38 (zinc finger and BTB domain containing 38)
- ADAM12 (ADAM metallopeptidase domain 12)
- SAMD3 (sterile alpha motif domain containing 3)
- SDK1 (sidekick cell adhesion molecule 1)
- ATRX (ATRX chromatin remodeler)
- ABI3BP (ABI family member 3 binding protein)
- NAV1 (neuron navigator 1)
- ATXN1 (ataxin 1)
- COL6A3 (collagen type VI alpha 3 chain)
- FRMPD4 (FERM and PDZ domain containing 4)
- BTG1 (BTG anti-proliferation factor 1)
- FBXL7 (F-box and leucine rich repeat protein 7)
- PLIN2 (perilipin 2)
- CD44 (CD44 molecule (IN blood group))
- TMEM132D (transmembrane protein 132D)
- CALR (calreticulin)
- VCL (vinculin)
- AK1 (adenylate kinase 1)
- SFRP1 (secreted frizzled related protein 1)
- PHLDA1 (pleckstrin homology like domain family A member 1)
- RAB7A (RAB7A, member RAS oncogene family)
- NAP1L1 (nucleosome assembly protein 1 like 1)
- SPDYA (speedy/RINGO cell cycle regulator family member A)
- TGFBI (transforming growth factor beta induced)
- TRIM55 (tripartite motif containing 55)
- HLA-E (major histocompatibility complex, class I, E)
- ERO1A (endoplasmic reticulum oxidoreductase 1 alpha)
- SQSTM1 (sequestosome 1)
- SIPA1L1 (signal induced proliferation associated 1 like 1)
- ZMYND8 (zinc finger MYND-type containing 8)
- WDR27 (WD repeat domain 27)
- EHBP1 (EH domain binding protein 1)
- EGR1 (early growth response 1)
- EPAS1 (endothelial PAS domain protein 1)
- INHBA (inhibin subunit beta A)
- AUTS2 (activator of transcription and developmental regulator AUTS2)
- PTH2R (parathyroid hormone 2 receptor)
- PFKFB4 (6-phosphofructo-2-kinase/fructose-2,6-biphosphatase 4)
- NRN1 (neuritin 1)
- ZCCHC7 (zinc finger CCHC-type containing 7)
- N4BP2L2 (NEDD4 binding protein 2 like 2)
- DPYD (dihydropyrimidine dehydrogenase)
- PALLD (palladin, cytoskeletal associated protein)
- ZBTB20 (zinc finger and BTB domain containing 20)
- IER3 (immediate early response 3)
- ARFGAP3 (ARF GTPase activating protein 3)
- PNRC1 (proline rich nuclear receptor coactivator 1)
- EEF2 (eukaryotic translation elongation factor 2)
- CAMK1D (calcium/calmodulin dependent protein kinase ID)
- ARHGAP22 (Rho GTPase activating protein 22)
- TMEM263 (transmembrane protein 263)
- GOLGB1 (golgin B1)
